Thapsigargin
Homo sapiens, Enrichr library LINCS L1000 Chem Pert Consensus Sigs

Set type: genes differentially expressed after treatment with a drug or compound
Resource: https://maayanlab.cloud/sigcom-lincs/#/Download

Up-regulated or higher (236):
ACAT2 ALG5 ARCN1 AREG ARF4 ARFGAP3 ARG2 ARHGEF2 ARMCX3 ASNS ATF3 ATF4 ATF6 ATP2B1 BCAT1 BET1 CADM1 CALR CANX CBLB CBS CCL20 CCPG1 CD55 CDC6
CDK2AP2 CEBPG CEMIP CHAC1 CHPF CKAP4 COL15A1 COPA CREB3L2 CRELD1 CRELD2 CSGALNACT2 CST3 CSTA CTH CYB561 CYP20A1 CYP51A1 DDIT3 DDIT4 DDOST DDX10 DERL2 DHCR7 DNAJB9
DNAJC10 DNAJC12 DNAJC3 DPAGT1 EDEM1 EIF2AK3 EIF2S2 EIF4EBP1 EIF5 ELOVL5 ERAP1 ERP44 EXOSC8 FICD FKBP11 FKBP14 FKBP2 FNDC3A FNDC3B FRY GANAB GFPT1 GLRX GMPPA GOLPH3L
GORASP2 GOT1 GPX2 GRB10 GTPBP2 HAX1 HERPUD1 HMGCR HMGCS1 HSD17B7 HSP90B1 HSPA13 HSPA5 HYOU1 IBTK IFI27 IFI44L IFI6 IFIT1 IFRD1 INHBE IRF9 IRS2 ISG15 ISG20
ITGA6 JCHAIN KRT18 LARP6 LGR5 LMO4 LRIG1 LTF MAGT1 MANF MBNL2 MICALL1 MIS12 MLEC MOCOS MS4A3 MSLN MSMO1 MTFR1 MTHFD2 MTMR4 MX1 MYDGF MZB1 NANS
NEBL NEDD9 NFE2L1 NFE2L2 NFIL3 NNMT NSDHL NTRK2 NUCB2 NUPR1 OAS1 ODC1 P4HB PCK2 PDIA3 PDIA4 PDIA6 PGM3 PHGDH PLCB1 PMAIP1 POU2AF1 PPIB PPP1R15A PREB
PRMT1 PSAT1 PSPH PTGS2 PYCR1 RAD9A RCAN1 RCN1 RELB RGCC RIOX2 RIPK2 ROBO1 RPL10 RPN2 RRBP1 S100P SCGB2A2 SDF2L1 SEC13 SEC23B SEC24D SEC31A SEC61A1 SEC61B
SEC63 SEL1L SERP1 SERPINA1 SHMT2 SLC1A4 SLC1A5 SLC31A1 SLC33A1 SLC35B1 SLC38A1 SLC38A2 SLC39A14 SLC3A2 SLC6A14 SLC7A1 SLC7A11 SLC7A5 SLPI SPCS3 SRPRA SRPRB SSR1 SSR2 SSR3
SSR4 STC2 STT3A STX18 STXBP6 SUCO TCEA1 TES THBS2 TMED2 TMED7 TMEM214 TMEM267 TMEM39A TMEM41B TMEM45A TMEM50B TNFRSF17 TOM1L1 TRAM1 TRIB3 TRIM2 TSC22D3 TTC17 TXNDC15
UAP1 UBE2J1 UFM1 UGGT1 USO1 VEGFA VLDLR WFS1 WIPI1 XBP1 XPOT

Down-regulated or lower (250):
CCNF, CCND3, SERPINB9, BIRC5, HMGA2, HSPB1, KANK2, HOXB2, HSPA1A, PRDX1, NMU, FOXD1, PLIN2, KLHL21, PLXNA1, GLUL, HES1, ELK3, MAFB, HSPB8, MCUB, TUBA4A, CCNG1, NET1, SYNPO,
GPR137B, CPB1, RUNX3, ZFP36, TMSB15A, HSPA8, TRIB2, MAF, EFHD2, NPC2, DNAJA1, CCNB1, CRABP2, CAMK2N1, GNPDA1, MLLT11, PCLAF, CBR3, RACGAP1, PTTG1, PAK4, JUN, FAM111A, FOXG1, INSM1,
HOPX, PSRC1, RTN2, SST, TFF1, GM2A, ENC1, SRPX, HMMR, RGS17, SHROOM2, ARHGDIB, PRKAR2B, FGFR3, TGFB1, ASPM, MAD2L1, TUBB3, FAM53B, GPNMB, S100A13, RGS4, TIMP2, NELL2, CPS1,
AOX1, MDK, MSMB, NDC80, KRT19, CTSA, EEF1A2, PMEL, SELENOP, ACYP1, RNASE1, TYMS, FSCN1, NUSAP1, ANPEP, QPCT, APLP2, ISYNA1, NEK2, SH3BP5, SMS, ABHD2, KIF20A, EMP2, CRYAB,
PLA2G15, GPX3, CDC25B, SMAD3, UBL5, TTK, NREP, TUBB2A, ZMIZ1, CA12, ALDH1A3, MAT2A, MAGEA3, NR2F1, RHOBTB3, CPVL, HAS2, ST14, STMN1, GJA1, LBR, GAS1, SUCLG2, GLIPR1, LPCAT1,
RIDA, PRKCD, RRM1, ENG, CRYZ, NOTCH1, HMGB1, TOP2A, COLEC12, PDE9A, AKR1B1, KLK11, EGR3, PPBP, SLC16A6, COL6A3, ACAA2, ADM, TPP1, RGS10, UQCRB, MCM6, CLTA, PBK, HMOX1,
CKS2, LOXL1, PLA2G2A, GOLM1, HMGB2, HNRNPA2B1, TUBB4B, DLGAP5, GTSE1, PFKM, ARPC1B, HMG20B, PNMA1, PLCXD1, CDK1, TM4SF1, HOXC6, VAMP8, POLR2L, CPT1A, AK1, ARL6IP1, PRC1, DHFR, TXN,
SCG5, FHOD3, STMN2, ID2, RASA4, PRRX1, PRKD3, CCND1, MT1H, TNC, CKAP2, PCNA, CBX1, CCNA2, LBH, HTATIP2, PTPRN2, DLK1, HSPA2, SELENOW, SNTB2, KLF10, C1QB, ASCL1, F2R,
GALNT11, RALGDS, NOTCH2, NTAN1, CLEC2B, GNPTAB, CTSB, HSP90AA1, HBB, ATP5IF1, CSTB, NPY1R, BTG2, RBM47, CDKN2C, FAP, GBP2, SOD1, PKIA, PIP4K2B, HDAC1, FABP5, CENPU, MT1M, PDZK1,
CTSS, MARCKSL1, CDKN3, OLFM1, HSD17B2, SESN1, AP2M1, C7, EGR1, PXN, MVP, MGAT4B, TMEM158, BGN, JUNB, BIN1, CENPF, KIF11, PLCB3, RBP1, JPT1, SMC4, LIG1, NID2, ANGPT1
